Gene list: LJP007 HEPG2 24H-INK-128-10
Species: Homo sapiens
Database: Enrichr library LINCS L1000 Chem Pert
Set type: genes differentially expressed after treatment with a drug or compound
Resource: https://clue.io/

Up-regulated or higher (101):
- TPP1 (tripeptidyl peptidase 1)
- WFDC2 (WAP four-disulfide core domain 2)
- ERBB3 (erb-b2 receptor tyrosine kinase 3)
- SULT1C2 (sulfotransferase family 1C member 2)
- PCGF2 (polycomb group ring finger 2)
- SULT1A1 (sulfotransferase family 1A member 1)
- TBC1D8 (TBC1 domain family member 8)
- ICAM1 (intercellular adhesion molecule 1)
- CRISP3 (cysteine rich secretory protein 3)
- MVP (major vault protein)
- CSGALNACT1 (chondroitin sulfate N-acetylgalactosaminyltransferase 1)
- NRIP1 (nuclear receptor interacting protein 1)
- SQSTM1 (sequestosome 1)
- TCEAL4 (transcription elongation factor A like 4)
- DUSP6 (dual specificity phosphatase 6)
- SLC67A1 (solute carrier family 67 member 1)
- EIF1AY (eukaryotic translation initiation factor 1A Y-linked)
- HNMT (histamine N-methyltransferase)
- SELENBP1 (selenium binding protein 1)
- TSPAN4 (tetraspanin 4)
- ARHGEF12 (Rho guanine nucleotide exchange factor 12)
- ENO2 (enolase 2)
- TWF2 (twinfilin actin binding protein 2)
- CP (ceruloplasmin)
- GYG2 (glycogenin 2)
- RBKS (ribokinase)
- TCFL5 (transcription factor like 5)
- IGFBP1 (insulin like growth factor binding protein 1)
- CD55 (CD55 molecule (Cromer blood group))
- EPS8 (EGFR pathway substrate 8, signaling adaptor)
- CFB (complement factor B)
- APBA2 (amyloid beta precursor protein binding family A member 2)
- INPP1 (inositol polyphosphate-1-phosphatase)
- APOD (apolipoprotein D)
- FEZ2 (fasciculation and elongation protein zeta 2)
- DHRS3 (dehydrogenase/reductase 3)
- HSD17B11 (hydroxysteroid 17-beta dehydrogenase 11)
- FAM171A1 (family with sequence similarity 171 member A1)
- AKR1C3 (aldo-keto reductase family 1 member C3)
- LGALS8 (galectin 8)
- MAPT (microtubule associated protein tau)
- FGB (fibrinogen beta chain)
- LRP10 (LDL receptor related protein 10)
- C2 (complement C2)
- CAMK2N1 (calcium/calmodulin dependent protein kinase II inhibitor 1)
- MYO6 (myosin VI)
- NOS3 (nitric oxide synthase 3)
- SEMA3B (semaphorin 3B)
- TF (transferrin)
- COBL (cordon-bleu WH2 repeat protein)
- TRAM2 (translocation associated membrane protein 2)
- DDX3Y (DEAD-box helicase 3 Y-linked)
- MTUS1 (microtubule associated scaffold protein 1)
- PIK3R1 (phosphoinositide-3-kinase regulatory subunit 1)
- BDKRB2 (bradykinin receptor B2)
- KYNU (kynureninase)
- SOX9 (SRY-box transcription factor 9)
- DCLK1 (doublecortin like kinase 1)
- FBLN1 (fibulin 1)
- TFPI (tissue factor pathway inhibitor)
- ABCC3 (ATP binding cassette subfamily C member 3)
- AGT (angiotensinogen)
- AHR (aryl hydrocarbon receptor)
- RBP4 (retinol binding protein 4)
- PIEZO2 (piezo type mechanosensitive ion channel component 2)
- GCNT3 (glucosaminyl (N-acetyl) transferase 3, mucin type)
- ITGB5 (integrin subunit beta 5)
- PRKCD (protein kinase C delta)
- MAP1B (microtubule associated protein 1B)
- CCNB1IP1 (cyclin B1 interacting protein 1)
- AKAP12 (A-kinase anchoring protein 12)
- PDZK1IP1 (PDZK1 interacting protein 1)
- SSPN (sarcospan)
- ANXA5 (annexin A5)
- RARRES1 (retinoic acid receptor responder 1)
- KDM5D (lysine demethylase 5D)
- SNHG32 (small nucleolar RNA host gene 32)
- GLRX (glutaredoxin)
- PROM1 (prominin 1)
- STC1 (stanniocalcin 1)
- ETV5 (ETS variant transcription factor 5)
- IFITM1 (interferon induced transmembrane protein 1)
- HIPK2 (homeodomain interacting protein kinase 2)
- IFITM2 (interferon induced transmembrane protein 2)
- CFD (complement factor D)
- TM4SF1 (transmembrane 4 L six family member 1)
- SERPINA3 (serpin family A member 3)
- STK39 (serine/threonine kinase 39)
- SPATA20 (spermatogenesis associated 20)
- PYGL (glycogen phosphorylase L)
- VNN1 (vanin 1)
- SERPINA5 (serpin family A member 5)
- FGG (fibrinogen gamma chain)
- MDK (midkine)
- NRN1 (neuritin 1)
- TFF1 (trefoil factor 1)
- CCN2 (cellular communication network factor 2)
- SAV1 (salvador family WW domain containing protein 1)
- TMPRSS3 (transmembrane serine protease 3)
- CIDEB (cell death inducing DFFA like effector b)
- ADCY1 (adenylate cyclase 1)

Down-regulated or lower (98):
CENPF PTTG1 HOPX KIF20A IGFBP2 MKI67 TMEM97 YKT6 PBK CCNA2 ASF1B HMMR TNNC1 PCLAF MYBL1 TTN GINS1 SMC2 MCAM MAD2L1 MSMO1 LMO3 NEMP1 TUBB3 CCNB2
BIRC5 CDC25A RRM2 SPRR1B UGP2 IDI1 NEK2 DTL TOP2A TMEM158 PPIF KRT6A TUBB4B UBE2C TPX2 CDC25B XIST SKP2 TMPO EIF5A IFIT1 CIT ZWINT RGCC CKS2
ID1 FGFBP1 SQLE RFC3 CYP51A1 CDK1 JCHAIN SUZ12 SERPINE1 ACAT2 SLN NUSAP1 PLK1 POLE3 CEP55 SPIB PKIA FOXM1 PKP1 DCK GGH GLIPR1 FABP5 COL1A2 ARL6IP1
TRIP13 POLE2 ODC1 DIRAS3 GINS2 THBS1 TAGLN2 MELK IGL MCM4 MYBL2 C6orf62 TOR1A F3 UBE2S DLK1 FEN1 ID3 OIP5 HMGCS1 CENPU CDC20 LMO4
